Organism: Homo sapiens
Source: Enrichr library RNAseq Automatic GEO Signatures Human
Set type: genes differentially expressed between conditions of a GEO RNA-seq study

Up-regulated or higher (250):
ST14, FZD4, SELENBP1, ZDHHC18, PRDX5, PIPOX, WSCD2, CLDN16, IRX3, MTDH, SLC29A4, NIPSNAP2, SCD, ECH1, TMCC3, PI15, PHGDH, CDH1, SLC35B2, VSTM2L, MSLN, HADH, OAZ2, RPL18A, TFDP1,
ISYNA1, ANOS1, TP53I11, AMOTL2, SPINT2, NPR1, RPS3, SYNE2, CP, REST, AARD, SLC44A1, CRABP2, RPL15, PPIB, NT5DC2, GNS, RPS20, TM7SF2, TMBIM1, CDH6, GOLM1, BMP7, PLEKHB1, SLC25A6,
SLC38A1, RPL4, H3-3A, FOXQ1, CLDN4, FBLN1, TNFRSF21, RPL10, CPM, NACA, GRINA, SULF1, PTPRU, RPL31, NIPSNAP1, PTK2, EIF3H, PERP, CCDC80, NCS1, HSP90B1, C21orf91, EMP2, GANAB, HCFC1R1,
RPL7A, PCYOX1, KLK8, SLFN13, RPL13A, ANGPTL2, MDK, GLUL, SH3BGRL, DAAM1, SLC50A1, LRP2, SMOC1, PRSS8, RPL23, SUCLG2, FKBP9, LINGO1, RPL29, CD81, RPS8, EIF4B, CRIP1, IL1RAP, RAB2A,
SEC11A, ADAMTS5, S100A14, MTCH1, SCPEP1, LAPTM4B, HS2ST1, BTG3, MAPT, ST6GAL1, KLK5, KRT18, PAQR5, KRT8, ZDHHC13, TSHR, UQCRB, PDIA3, RPS18, ERLIN2, METRN, DHCR24, EPHA3, GALNT17, COL6A1,
SLC38A4, ALPL, EGFR, PDIA6, TPT1, SUMF2, RBM47, TSPAN12, ADAMTS15, RPL17, WWTR1, RPL7, FTL, STON2, XBP1, RPL8, HMGN3, ASS1, EGFL7, RPL6, EGR1, CPQ, PABPC1, RPS3A, NAXE,
CACNG4, ANK2, KLHDC8A, CD9, SLCO3A1, THEMIS2, CD47, UBB, EIF3E, GRM1, H1-0, ORM1, B4GALT5, RPS16, CYP4B1, SYK, MFSD6, PLD3, TGIF2, H6PD, SREBF1, PALM, TMT1A, GBP2, CCL28,
RACK1, RPL10A, ITPR2, CHODL, PAK1, RTN3, LY6E, SCD5, UBE2L6, RPL22, BCAM, SNTB1, DIPK2A, RPS2, CLDN3, MUC16, ADAMTS1, EEF1A1, RPL3, RPLP0, SERPINB7, ESPN, EEF1G, COL26A1, CSPG4,
TPD52, NREP, RPL5, RAD21, RPL26, IGSF10, FMR1, ALDH3A2, CXADR, SOCS3, LRIG1, RPL30, RPS12, SLC15A2, FJX1, FAM3C, TLE5, KCNJ5, CHRDL1, PBXIP1, ABCA2, TSKU, RPS4X, COL6A2, MAGED1,
MMP15, HMG20A, OXR1, COL21A1, CACNA1H, IDH2, CALR, RPL34, OXTR, TMBIM6, SLC39A11, PCDH7, ENDOD1, KLF13, LRRN2, TMED10, PDLIM5, PDIA4, FOXRED2, TMEM47, NDRG1, HSPA5, BTC, PRDX2, RPL12

Down-regulated or lower (250):
ABCB6, ABCC5, ABTB2, ACAP3, ACTBL2, ACTG1, ADAM22, ADRM1, AFAP1L2, AHNAK2, ANKRD34B, ANXA1, ANXA2, ANXA3, ANXA5, ARAP3, ARHGAP23, ARHGAP29, ARHGAP31, ARK2N, ATF3, ATF4, ATP1B1, ATP1B3, BASP1,
BCAR1, BHLHE40, BTG2, C3, CA12, CALD1, CAST, CAV1, CAVIN1, CCN1, CCNA1, CCND1, CD24, CD44, CDH2, CDK11A, CDKN2B, CEND1, CENPT, CEP170B, CHORDC1, CKB, CLDN1, CLDN6, CLSTN2,
CMTM7, CNN3, CORO6, COTL1, CPA4, CPA6, CREB5, CRYAB, CTR9, CTSB, CTSL, CTSV, CYTH3, DDX27, DDX5, DDX56, DENND3, DLX1, DNM3, DOCK4, DOCK5, DUSP8, EFNB2, EPB41L2, EPHA2,
EPS8L2, ERO1A, EXT1, EYA4, EZR, FADS2, FAM219A, FERMT2, FGFBP1, FLG, FN1, FURIN, G6PD, GABRA2, GAK, GAL, GAS1, GDA, GH1, GJA1, GLDC, GLIPR1, GPRC5A, GRAMD2A, HAUS6,
HDAC7, HDAC9, HEG1, HERC2P2, HMGA1, HMGA2, HR, HSP90AA1, HSPH1, ID1, ID3, ID4, IGFBP3, IL18, IL1R1, IL1R2, IL6R, IQGAP3, ITGB3, ITGB6, IVNS1ABP, JUN, KCNH3, KCTD12, KIFC3,
KLHL13, KRT6A, KRT80, LAMA3, LAMB3, LETM1, LIPG, LMNA, LRRC8D, LRWD1, LYPD1, MAN1A1, MAP1A, MAP2, MAP7D1, MARCHF3, MARK3, MBP, MCU, MICAL1, MINDY2, MKNK2, MRFAP1, MYBL2, NFKB2,
NMD3, NOS1, NRCAM, NRP2, OSBPL10, OSMR, P2RY2, P2RY6, P3H2, PALLD, PALM2AKAP2, PAX8, PCSK5, PDCD11, PDE1C, PDGFB, PDHA1, PDZD11, PGM2L1, PI3, PKM, PKMYT1, PLAGL1, PLEKHS1, PLK2,
PPARGC1A, PPFIBP1, PREX2, PRSS23, PSMC4, PTGES3, PTHLH, PTPRD, PTPRM, RANGAP1, RAPGEF3, RBMS2, RCAN2, RELT, RGCC, RHOB, RHOBTB3, S100A10, S100A11, S100A2, S100A6, SAMD4A, SAMD5, SCEL, SEC61B,
SEMA3B, SEPTIN8, SERINC2, SESTD1, SIM1, SKIL, SLC12A7, SLC3A2, SLIT2, SMAD6, SMAD7, SMURF2, SORCS1, SPOCK2, SPP1, STK17A, SYTL4, TACC3, TAGLN2, TELO2, TFG, TFPI2, TINAGL1, TLL2, TMPRSS4,
TNFAIP2, TNFAIP3, TNFRSF12A, TNIP2, TOM1L2, TRIB2, TRIM29, TSPAN3, TUBA4A, TUBB2A, TXNIP, UPK1B, UPP1, USP35, VASP, VDR, WDR1, WDR62, WNT10B, ZNF121, ZNF22, ZNF300, ZSCAN31, ZSWIM8, ZYX

Gene set: Genetic Disruption Cox-1 Inhibits GSE66173 1
Study: GSE66173
